Organism: Homo sapiens
Source: Enrichr library LINCS L1000 Chem Pert
Set type: genes differentially expressed after treatment with a drug or compound
Resource: https://clue.io/

Up-regulated or higher (48):
TALDO1, CNKSR1, CRYGB, WASHC3, ARHGAP12, ERLIN1, HSD17B11, HMGA2, ADH5, NPAS2, ETV2, SRCAP, SNCA, CEP72, AKT1, MAIP1, GTF2F1, ATXN10, PLEKHH3, IL21R, DPF2, ADA, ITGA2B, NOP14-AS1, CDH3,
TGM3, TANC2, C2CD5, ALDH3A2, DPM2, CBLL1, PPFIBP2, ACTL7A, TM4SF1, HUNK, EMX1, APEH, CDKN2D, PPIA, BAX, HUS1, GRID2, TRIM13, IFI44L, IKZF1, LRPAP1, ASRGL1, CTRB2

Down-regulated or lower (16):
ARL1 ATP7A ATRX BABAM2 C6orf62 CMA1 CRB1 CSH1 EIF5A GAP43 GUCY1A2 HADHA MAPKAPK2 RACK1 RECK RPL39L

Set: CPC010 PC3 24H-BRD-K65955264-10.0
